Organism: Homo sapiens
Source: Enrichr library LINCS L1000 Chem Pert Consensus Sigs
Set type: genes differentially expressed after treatment with a drug or compound
Resource: https://maayanlab.cloud/sigcom-lincs/#/Download

Up-regulated or higher (248):
STAP2, GASK1B, TLE1, EGFR, POMZP3, TGFBI, PIK3C2B, ADAM10, PURA, UBAP2, GRK2, TPD52L2, ADNP, SEC24D, SNRPF, UBE2C, CAPN1, IFITM3, LSM5, DTL, RNPEP, SPEN, HNRNPL, CENPF, MAGED1,
LEF1, ALDH1A1, HES1, S100A11, SLC37A4, GNAS, TARBP1, IGFBP4, SUPT16H, SF3B2, COL5A2, RAB14, TUBGCP3, SH3BP4, F13A1, TIAM1, FNDC3B, PLAT, NELFCD, HLTF, EMP3, FUCA1, KCNQ1, TPX2, IGF1,
CENPU, CD44, TXNIP, NR2F2, ECM1, TSPAN14, MOK, TFF3, TCFL5, TPCN1, UPF3A, UBE2S, LGALS3BP, RNASET2, DPEP1, MSRB2, SFRP1, LRCH4, TAF4, GANAB, NT5E, PAXIP1, ABCA1, EPCAM, SEPHS1,
IL6R, LRBA, TRIM8, TPPP3, RXRA, ATP6V0E2, HCK, PAN2, RREB1, PTP4A3, NUSAP1, MELK, CDC25B, QPRT, AUTS2, HK2, CASP2, GALNT6, HAL, RAF1, PLXDC1, SYCP2, AQP3, GSTA1, TACC3,
MKNK2, ZWINT, PLSCR3, BST2, PNN, PLN, KMT5B, MSH6, PRC1, CHMP6, SGK1, ADCY1, SVIL, TYMS, GDF15, HSD11B2, ARID1A, HLA-B, CDH1, BMP4, RASSF2, YTHDF1, ITGAM, CPNE1, PHLDA1,
SORL1, HNRNPA1, TOP2B, PAK1, SELENOP, WDR37, GOLIM4, SPP1, PHYH, ENPEP, LRRC17, MANBA, TMEM123, SCAF8, HOXA10, LIPG, PCYOX1L, FBXL12, PBX1, BAZ2B, TBC1D4, PPP3CA, GOLGA8A, SLC2A3, UCP2,
MAGEA6, MAPK13, TNFRSF25, KRT18, LRP5, TOR1AIP1, IGHMBP2, JARID2, LRIG1, CACYBP, PATZ1, MAGEA3, VCAN, CPVL, F5, ADGRE5, INTS6, RABGAP1L, DIDO1, FOXJ3, EIF2S3, NOTCH2NLA, STAB1, CTSH, NUTF2,
FAM120A, MMP11, TGFBR2, GPX2, CRYL1, TSEN34, GALNT3, MAF, TPR, ATP5F1E, CRTC3, MAPK14, ANXA6, SSR3, PKM, CAPN3, CASP8, PDGFC, IGFBP5, SLC2A4RG, ASPN, TOP1, ALDH8A1, MS4A6A, ADGRA3,
SH3YL1, ZFP36L1, PEX11A, RGS19, NYNRIN, TSPAN4, IFI6, NAA15, ALOX5, CDH6, MCM3, RAB17, MBOAT7, SUSD6, SERPINH1, SLC19A2, GINS1, USP3, MLANA, KPNB1, NAXD, ACSL1, ABCC10, CES1, FRMD4B,
TGM2, HEBP2, ERMP1, ECT2, MEIS1, USP7, TOP2A, AFF1, KIF14, GYG1, CYP4F3, DUSP6, THAP11, FANCI, SKP2, PCLAF, GREM1, KANK2, SUCLG2, SLC25A13, ACBD3, AP1S2, CHKA

Down-regulated or lower (246):
ABCG2, ADA, ADAM12, ADAMTS1, ADAT1, ADGRL2, ADIRF, ADK, ADO, ADRB2, AIM2, ALDH1A3, ALOX15B, AMPH, ANXA1, ANXA11, ARG2, ARHGAP29, ASS1, ATF3, ATP1A2, BAALC, BCAT1, BEX1, BHLHE41,
BLNK, BMP6, BRINP1, BTG3, CA2, CARMIL1, CAV1, CAV2, CCL4, CD38, CD40, CD52, CD69, CD8A, CDH19, CEACAM7, CEP57, CGRRF1, CHI3L1, CHI3L2, CHRDL1, CIAO3, CLCA4, CLDN10, CLDN5,
COX7A1, COX7A2, CRYAB, CTSE, CTSZ, CUX2, CX3CL1, CXCL1, CXCL13, CXCL2, CXCL3, CXCL5, CXCL6, CYCS, CYP1A1, CYP1B1, CYP26B1, DAXX, DCSTAMP, DDX21, DDX52, DEPP1, DHCR24, DLK1, DLX2,
DNAJC12, DNAJC6, DOK5, DSG3, DUOX2, DUSP2, EGR2, EIF3I, EMP1, ENPP2, ENPP4, ETHE1, ETNK1, FADS3, FHL1, FKBP1B, FMO2, GABRP, GADD45A, GAL, GAPDH, GFOD1, GHITM, GJA1, GNAI1,
GNLY, GOLT1B, GPC4, GPM6B, GPRC5A, GRB7, GSPT2, GZMB, HDAC9, HMOX1, HOPX, HSD11B1, ICAM2, ID4, IDO1, IFRD2, IL15, IL18, ITM2A, JCHAIN, KLHL21, KLK10, KLK11, KRT14, KRT15,
KRT17, LAMP3, LCK, LEPR, LEPROT, LHFPL2, LITAF, LMO3, LMO4, LPL, LY6D, MCTP1, MDFIC, MGLL, MIA, MME, MMP10, MMP7, MMP9, MRPS16, MS4A1, MT1E, MT1F, MT1M, MYBPC1,
MZB1, NAP1L2, NCAN, NDRG4, NEFH, NELL2, NLGN4X, NLRP2, NPAS2, NPR3, NPTX2, NRIP3, NTRK2, NTS, NUDT11, PAPSS2, PDE4B, PDE8B, PDZK1IP1, PHLPP2, PI3, PKP1, PLAC8, PMAIP1, PPA1,
PPIF, PPP1R13B, PRKAR2B, PRKCH, PROM1, PTGDS, PTX3, RAB9A, RAP1B, RARRES2, RASIP1, RBP4, REG1A, RHOC, RIMS3, RRAS, RRAS2, RTN1, S100B, SASH1, SCRG1, SEL1L3, SERPINA3, SERPINB9, SERPING1,
SFTPB, SH3GL3, SIRT3, SLAMF7, SLC1A1, SLC25A14, SLC34A2, SLC35G2, SLC4A4, SOX10, SPART, SPINK2, SPRED2, SRC, SRGN, SSBP2, STAC, STC2, STEAP1, STK17A, STUB1, SYNM, TAGLN3, TFAP2C, TM4SF4,
TMEM100, TMEM47, TNFAIP6, TNFRSF17, TOX, TRAPPC3, TRPS1, TSPAN13, TUBB2A, TWIST1, TXNDC9, UPP1, VAMP1, VAMP5, VAMP8, WNT5A, XYLT1, YWHAQ, ZNF226, ZNF365, ZNF423

Set: Acarbose
